LJP008 A375 24H-dasatinib-0.37
Homo sapiens, Enrichr library LINCS L1000 Chem Pert

Set type: genes differentially expressed after treatment with a drug or compound
Resource: https://clue.io/

Up-regulated or higher (86):
ATP9A BACE2 ETS2 SCCPDH PAPSS2 HNMT ACTG2 SFTPC LTBP1 EPB41L3 DMBT1 IDO1 WFDC2 GBP2 PRUNE2 TSPAN8 PRAF2 JAK1 CEMIP2 MYH11 IGFBP5 MVP ALDOA BAMBI CSRP1
EDNRB LOC100272216 TESC SLC67A1 MTUS1 CFTR LBH NMB PLAAT4 CYB5A GPX2 ABCG1 LGALS3BP GATA6 LGALS4 GAS1 IGFBP2 TMEM47 HLA-DMA GPC4 ALDH7A1 APOL1 CAPN3 CTSH MANSC1
IL32 DYNLT3 ME2 SEL1L3 TP53 BTG2 SVIL C14orf132 MINDY1 IQGAP1 ATP1A1 SLC1A4 IGFBP3 RNF128 ORAI3 PHYH FOXO1 ALDH1A1 RETREG1 CYFIP2 ABCA1 WIPI1 MAGED2 MEIS1 GPRC5A
NR4A2 PRKCD TIMP1 ARMCX2 CEACAM6 CEMIP C3 TPP1 CD55 ERBB3 STK39

Down-regulated or lower (91):
- ACAT2 (acetyl-CoA acetyltransferase 2)
- APOBEC3B (apolipoprotein B mRNA editing enzyme catalytic subunit 3B)
- ATAD2 (ATPase family AAA domain containing 2)
- BIRC5 (baculoviral IAP repeat containing 5)
- BRCA1 (BRCA1 DNA repair associated)
- C1orf115 (chromosome 1 open reading frame 115)
- CALML5 (calmodulin like 5)
- CCNE2 (cyclin E2)
- CD36 (CD36 molecule (CD36 blood group))
- CDC42 (cell division cycle 42)
- CDC6 (cell division cycle 6)
- CDCA4 (cell division cycle associated 4)
- CDK1 (cyclin dependent kinase 1)
- CENPA (centromere protein A)
- CENPU (centromere protein U)
- CKS1B (CDC28 protein kinase regulatory subunit 1B)
- CLGN (calmegin)
- CLPX (caseinolytic mitochondrial matrix peptidase chaperone subunit X)
- CXCL12 (C-X-C motif chemokine ligand 12)
- CYTL1 (cytokine like 1)
- DCK (deoxycytidine kinase)
- DKK1 (dickkopf Wnt signaling pathway inhibitor 1)
- DSE (dermatan sulfate epimerase)
- DST (dystonin)
- DTL (denticleless E3 ubiquitin protein ligase adapter)
- ECT2 (epithelial cell transforming 2)
- EGFR (epidermal growth factor receptor)
- EREG (epiregulin)
- FABP4 (fatty acid binding protein 4)
- FCER1A (Fc epsilon receptor Ia)
- FHL1 (four and a half LIM domains 1)
- FOSL1 (FOS like 1, AP-1 transcription factor subunit)
- FSCN1 (fascin actin-bundling protein 1)
- GABRP (gamma-aminobutyric acid type A receptor subunit pi)
- GALNT14 (polypeptide N-acetylgalactosaminyltransferase 14)
- GTSE1 (G2 and S-phase expressed 1)
- GUCY1A1 (guanylate cyclase 1 soluble subunit alpha 1)
- GUCY1B1 (guanylate cyclase 1 soluble subunit beta 1)
- HMGB2 (high mobility group box 2)
- HSPA6 (heat shock protein family A (Hsp70) member 6)
- IGHM (immunoglobulin heavy constant mu)
- IGL (immunoglobulin lambda locus)
- INAVA (innate immunity activator)
- JCHAIN (joining chain of multimeric IgA and IgM)
- KIF18B (kinesin family member 18B)
- KIF20A (kinesin family member 20A)
- KRT7 (keratin 7)
- LAPTM5 (lysosomal protein transmembrane 5)
- LHX2 (LIM homeobox 2)
- LMNB1 (lamin B1)
- LMO4 (LIM domain only 4)
- MARCKS (myristoylated alanine rich protein kinase C substrate)
- MELK (maternal embryonic leucine zipper kinase)
- MT1F (metallothionein 1F)
- NAMPT (nicotinamide phosphoribosyltransferase)
- NR1H2 (nuclear receptor subfamily 1 group H member 2)
- NT5DC2 (5'-nucleotidase domain containing 2)
- NTRK2 (neurotrophic receptor tyrosine kinase 2)
- PLAC8 (placenta associated 8)
- PLK1 (polo like kinase 1)
- PLPPR1 (phospholipid phosphatase related 1)
- PODXL (podocalyxin like)
- POLE2 (DNA polymerase epsilon 2, accessory subunit)
- PRKACB (protein kinase cAMP-activated catalytic subunit beta)
- PSRC1 (proline and serine rich coiled-coil 1)
- QKI (QKI, KH domain containing RNA binding)
- RACGAP1 (Rac GTPase activating protein 1)
- RAD23B (RAD23 nucleotide excision repair protein B)
- RAD51C (RAD51 paralog C)
- RGS2 (regulator of G protein signaling 2)
- RRM2 (ribonucleotide reductase regulatory subunit M2)
- S100A8 (S100 calcium binding protein A8)
- SCGB2A2 (secretoglobin family 2A member 2)
- SKP2 (S-phase kinase associated protein 2)
- SLC16A3 (solute carrier family 16 member 3)
- SLC38A1 (solute carrier family 38 member 1)
- SLC5A6 (solute carrier family 5 member 6)
- SPC25 (SPC25 component of NDC80 kinetochore complex)
- STAT1 (signal transducer and activator of transcription 1)
- STMN1 (stathmin 1)
- STMN2 (stathmin 2)
- TAL1 (TAL bHLH transcription factor 1, erythroid differentiation factor)
- TCTN1 (tectonic family member 1)
- TMSB15A (thymosin beta 15A)
- TNFRSF11B (TNF receptor superfamily member 11b)
- TOP2A (DNA topoisomerase II alpha)
- TPM1 (tropomyosin 1)
- TYMS (thymidylate synthetase)
- UBE2C (ubiquitin conjugating enzyme E2 C)
- YKT6 (YKT6 vesicular SNARE protein)
- ZMYM2 (zinc finger MYM-type containing 2)
